Set: RIPK4 knockdown 96h MCF7
Species: Homo sapiens
Database: Enrichr library L1000 Kinase and GPCR Perturbations
Set type: genes differentially expressed after knockdown, knockout, mutation or overexpression of the named gene
Resource: https://clue.io/

Up-regulated or higher (300):
ABITRAM, ACACB, ACP1, ADAM18, ADAM28, ADAP2, ADIPOR1, ADORA1, ADRA1D, ADRA2C, AIPL1, AKAP13, AKAP4, ALDOC, ALG13, AMD1, ANKRD7, APEX1, APOO, ARHGEF2, ARSF, ASCC3, ASCL3, ASH1L, ATXN3,
ATXN7L1, B9D2, BAG2, BBS9, BCORL1, BHLHE40, BICRAL, BIN3-IT1, BMP6, BTD, BTNL3, C22orf31, C4BPA, C5AR2, C8ORF60, C9orf78, CABP2, CAMK4, CCDC70, CCDC85B, CCDC9, CCDC90B, CCL23, CCNA1, CCNB1IP1,
CCZ1, CD3G, CDX4, CEBPZ, CENPF, CEP152, CEP164, CFAP74, CGREF1, CGRRF1, CHRM3, CLDN14, CNTFR, COL4A3, COPS3, CRACDL, CRYBG2, CSF2RA, CSH1, CSH2, CST8, CTAGE1, CYCS, CYP2B7P, CYTIP,
DDX4, DDX49, DEFB126, DGUOK, DMRT1, DTX2P1-UPK3BP1-PMS2P11, DUX4L8, EED, EEIG1, EIF2B5, EIF3M, ELAC1, EMX1, FAM86C1P, FANCG, FBXO40, FETUB, FHL2, FHL3, FN3K, FOXD2, FOXD3, FOXE3, G3BP1, GABRA4,
GABRA5, GGTLC2, GNAI1, GNRH2, GOLGA6A, GPKOW, GPR85, GUCA1A, H4C7, HAP1, HAUS4, HCG9, HCN2, HDAC2, HES2, HMGN5, HNRNPDL, HOXB9, HOXD9, HRC, HS3ST3B1, IARS2, ICAM3, IGF2-AS, IGLL1,
IGSF9B, IL3RA, INE1, INSIG1, INSL3, INTS3, IRGC, KCNH4, KCNJ10, KCNJ9, KCNK5, KCNQ4, KHK, KLF3-AS1, KNG1, KPNA2, KRAS, KRT17, KRT19P2, LAMA1, LCN1, LENEP, LGI2, LOC100131532, LOC220077,
LOC440792, LOC647070, LPIN1, LRCH1, LRP2BP, LRRC14, MACF1, MAFK, MAGEB1, MAP3K19, MAP6D1, MAP7D1, MARF1, MBD5, ME2, MED16, MEF2D, MEOX1, MFAP3L, MGAT5, MIA, MMD, MPIG6B, MRNIP, MRPL40,
MRPL44, MYLK3, MYRF, NAA11, NCAM2, NCOR1, NDOR1, NES, NME7, NOS1, NOTCH1, NPFFR1, OPA3, OR2F1, OSBPL9, OXA1L, P2RX3, PADI2, PAQR6, PAX1, PAX2, PCDHA5, PGK2, PHF21A, PIP5K1B,
PLEKHA8P1, PLEKHG3, POLR3G, POM121L2, PPP1R13L, PPP2R5A, PPY2P, PRDM5, PRKCG, PRKCZ, PRY, PSMB4, RAE1, RAI1, RARB, RASA3, RASAL2, RBKS, RBM28, RBP4, RDH16, RGS1, RNF17, RORA, RPA4,
RPL13, RPL23, RPL23AP7, RPL3, RPS21, RPS2P45, RPS3A, RPS6, RPS9, RREB1, RRP8, RXYLT1, SAA3P, SAFB, SCARB1, SCIN, SEPTIN6, SERPINB13, SERPINH1, SETD5, SIGLEC5, SIK1, SLC10A3, SLC18A3, SLC19A2,
SLC24A2, SLC25A17, SLC26A1, SLC38A1, SLC38A12, SLC50A1, SLC5A12, SLC6A7, SLC75A1, SLC7A4, SLF2, SMIM14, SOCS7, SOX1, SP4, SPP1, SRM, SSTR5, ST8SIA2, SUSD6, TAF1D, TAF7L, TBP, TEX11, THAP3,
TIAM2, TLE6, TNFRSF14, TOGARAM1, TOMM22, TPPP, TRAF2, TRAV8-3, TRPC3, TSPYL1, TYRO3, UAP1, UTP14A, VPREB1, XPNPEP3, YAF2, ZBTB14, ZBTB24, ZBTB7B, ZC3H7B, ZIM2, ZNF292, ZNF35, ZNF484, ZNF780B

Down-regulated or lower (300):
IFNA7, FGF5, PTGS2, UTY, LOC100131510, HACD3, JUND, ADGRA2, NF1, SUPT20H, NXPH3, TAS2R13, OR11A1, CELA3B, CAPN10, NDUFS2, ARMCX2, DLK2, GPATCH2L, NEIL1, TNFRSF11A, PLA2G1B, SGCB, PLLP, LINC00574,
KLHL18, ETV2, ASIC1, CDK10, IFT46, CDKN2B, TECTA, SNRNP27, RND3, ISCA1, HGFAC, DNAJC4, ATG9A, NSUN7, CCAR2, CTAGE11P, MAP4K2, SCN2A, KCND3, USP49, IFNA4, RAC1, GPR153, SHMT2, P4HB,
LIMA1, NPEPL1, H2BC12, KLC2, LRRC75B, ADRA1A, PLEK, AFF2, CTDSP1, LOC79999, SLC22A2, ZSWIM1, RBM6, SRGAP3, MTMR8, RPS6KA4, STUB1, NOP14-AS1, ZER1, PRPH, MPP3, HERC3, TRMT13, LRIT1, OSBP2,
RFX3, SIGLEC9, EPOR, KIAA0509, NRXN1, ARHGEF26, PPP1R14D, GSC2, TRIP4, ANXA2P2, F10, VIPR1, SLC13A1, KCNQ1DN, PDGFRB, LRRTM2, PTPN3, HPR, TTBK2, NIN, SLC34A1, CCDC28B, TTTY14, AGFG1, B3GNT3,
ESD, ITIH4, SNED1, ATP2B2, CLSTN2, ABCD2, SCN11A, KMT2D, KRTAP4-7, SMARCB1, CCDC177, CCL25, CRTC1, CUL3, TRABD, DGCR8, PHLPP1, WASL, PRLR, DNM2, MYO3A, NIT2, MOSPD2, EFS, HGSNAT,
TBR1, CYP2U1, SPHK2, CADM4, MAGEB3, MAP7D3, NECTIN3, MEG3, IFNA16, RPS6KA6, NYNRIN, ZNF41, POLM, GAD2, PNLIPRP1, RIMS1, TMED1, CSRP1, SENP2, RPS10, PNLIP, RS1, SHPK, PPBPP2, USP53,
REM1, LRRC41, IL3, BTN2A3P, TWF2, TMSB15A, MGC2889, STK25, CANT1, AP1S1, SCG5, CIRSR, HMGXB3, MARK2, RTF1, EIF4G1, OPN1SW, SMR3A, PDXDC1, KCNAB1, PRSS1, GDF3, ATG10, PRKCD, KCMF1,
PAPOLG, CSK, CCN5, CDIPT, SOCS3, OTUB2, IFNA14, SRD5A1, THRB, TUBGCP5, SEMA3C, TUBA8, KPNA5, TBC1D17, ST8SIA3, RABEP2, LINC00260, KCNH1, NR2C1, CPNE6, APEX2, PDC, IFNA2, RNASEL, USP29,
MAGEA12, DCLK2, OR6A2, IFNA10, DIAPH2-AS1, IQCK, PHOX2B, REG1CP, AMPD3, AP4M1, F2RL3, EIF2AK1, CTAG2, KCNB2, VIL1, CD84, IRGQ, SLC25A30, AMBRA1, CYP2C9, NTNG1, RNF123, ACVRL1, GNG3, HOOK2,
RPL7, NTSR1, PCCB, KLF11, NIPBL, PSMC2, CEP72, PCBP2, ZMYM4, CXADR, MMP1, TCP10L, MLEC, ANKRD34C, YWHAH, MGAT4B, MED24, GP1BB, CPS1-IT1, RAB2A, APOC4, CEP85, PIGP, KRTAP2-4, BAIAP2L2,
MBL2, RNF41, PCDHGA11, SOS2, BMP15, TMEM109, RPIA, MORC3, PDIA4, SETD4, FEM1B, NUFIP1, MAP4K5, GRIK2, LOC441601, VPS16, CENPB, MCHR1, MARCHF2, PDZD7, TNP2, OGDHL, NDUFA3, CISD1, TYROBP,
KIR3DS1, PPIL2, N4BP2L2-IT2, ULK4, CARS1, C1R, MCM3AP, DNM1, RAB4B, WNT10B, GPR135, MTERF4, AOX1, ARC, LOC51145, MICALL2, P2RY4, NOX3, LTN1, BPI, SRSF5, PCDHB17P, TIPRL, TLE1, CHD1L
